Organism: Mus musculus
Source: Enrichr library RNAseq Automatic GEO Signatures Mouse
Set type: genes differentially expressed between conditions of a GEO RNA-seq study

Up-regulated or higher (250):
Manea Clic4 Scarb2 Npc1 Crebzf Tm9sf3 Ms4a6d Purb Gm45038 Irgq Col8a2 Ddias Fstl1 Tril Btbd7 Pten Csgalnact2 F2r Znf41-ps Akt3 Tet2 Ipo8 Celsr3 Lifr R3hdml
Hspa13 Porcn Sall2 Atp11c Setd7 Arhgef11 Dock5 Gm10780 Inhbb Gm21769 Ccnd2 Zfp945 Plpp3 Abl2 Meis2 Megf11 Rnh1 Ncor1 Chd9 Trim36 Gm10171 Ssr3 Glg1 Cobl Fgf15
AW549877 Tmprss5 Zfp292 Tenm3 Gm17132 Atp6-ps Dipk1c Lnpep Gm17067 Ncoa7 Akap19 Tgoln1 Hhip Trps1 Tnrc6c Notum Gabbr1 Gm2810 Alg10 Runx1t1 Ebf1 Gm42857 Emx2 Sall1 Abcc4
Ptch1 Armcx4 Wnt5a Ro60 GM21750 Daam1 Dpysl3 Cdk12 Caps2 Nr2c2 Ntn1 Erlin2 Tnfsf13 Igdcc4 AC182748.3 Pbx1 Dars1 Bcl11a Mras Aqp8 Elmod2 Myrf Has2 Vim Sulf1
Dcp2 Ptk7 Nr1d2 Bahcc1 Phip Tlk1 Ski Zfhx2 Jag1 Phtf2 9930111J21Rik2 Gm14288 Grk1 Skap2 Dnajc16 Apc Ankrd6 Cnpy1 Sox1 Gm42927 Gm43540 Tgfbi H2-M5 Dgke Zfp229
AC132444.6 Ncam1 Tenm4 Cntfr Sema3e Atm Usp22 Sox11 Zfp697 GM20671 Ark2c Trim2 Dido1 Gm43498 Arid5b Ubn2 Tet3 Ctsf Spen Gli2 Pakap Tsg101 Enah Qki Ccnd1
Adap1 Sall3 Ankle1 Zfp445 Rfx3 Zfp966 Adnp Mnt Tgfbr1 Col4a1 Fzd5 Zfp57 Bicral Ripply1 Pign Chd2 Igf2bp3 Kmt2c GM21962 Ptch2 Prkdc Napsa Pitpnc1 Ppp1r2-ps4 Zfp397
Gbx2 Fgf18 Gm21698 Reg2 Gm2128 Gm14391 Ndnf Gm2381 Gm42669 Smyd1 Adamts9 Gm14412 Cd96 Pgap1 Akap9 Mreg Pnpla8 Hoxa5 Gfra1 Slc35e3 Osbp Akap8 Eri1 Rab11b-ps2 Sox21
Stk35 Foxp1 Bod1l Sox4 Abca1 Jam2 Arl6ip6 Gm17131 Zeb1 Lama1 Klf7 Dennd1b Mex3a H2-M6-ps Igf1r Slain2 Kat2b Zeb2 Grb10 Epha4 Ceacam1 A630073D07Rik Mcf2 Fem1c Gm10145
Ppp2r5e Emp1 GM21897 Pdgfc Ugcg Zic2 Elovl5 Skida1 Tnfsfm13 Pcmtd1 Angel2 Fgf1 Pdpr Ngfr Mast4 Kat6a Irf2bpl C9orf72 Trim33 Tmem64 Kdm2b Nynrin Bltp2 Sfi1 Zfp518b

Down-regulated or lower (250):
1700019A02Rik, 1700020L24Rik, 2310030G06Rik, 2610528J11Rik, 9430069I07Rik, Abracl, AC133095.2, Acap1, Ackr4, Acta1, Adgrg1, AI481877, AI661453, Anxa5, Ap1m2, Apobec2, Arhgef16, Arhgef5, Arpc1b, Asb2, Atp12a, AU015836, Barx2, Bcas1, Bcl2l14,
Bex1, Bicdl2, Bspry, Btn2a2, Calml4, Capg, Capsl, Cavin1, Cblc, Cbr3, Cd19, Cd74, Cd79b, Cdc50b, Cdcp1, Cdkn2a, Cdyl2, Chdh, Cimip3, Ckmt1, Clca1, Cldn3, Cldn4, Cldn6, Cldn7,
Clic6, Cnksr1, Cntnap2, Crb3, Crip1, Cryl1, Csrp1, Cstb, Cthrc1, Ctsc, Cxcl16, Cyba, Dbndd2, Dennd1c, Dgka, Dppa3, Dusp1, Eif1ad6, Eif1ad7, Eif1ad8, Elf3, Epha1, Eps8l2, Espn, Esrp1,
Esrp2, Esx1, Fam110c, Fthl17a, Gadd45b, Galnt3, Gca, Gchfr, Gipc2, Glrx, Gm4779, Gm4782, Gm5745, Gm6189, Gm7334, Gm7765, Gm8038, Gm9, Gpx2, Grb7, Grhl1, Gstm2, Gtsf1l, H2-K1, H2-T13,
Hba-a2, Hesx1, Hmgn3, Hormad2, Hpn, Dap, Ifih1, Ighe, Il13ra1, Kcnk1, Kdf1, Khdc3, Klhl13, Krt18, Krt19, Krt7, Krt8, Lad1, Lamc2, Ldhc, Lgals1, Lgals9, Liat1, Lipg, Lnx1,
Lpo, Lratd2, M1ap, Mael, Magea9, Mal2, Mapk13, Marveld3, Mb, Mfsd6l, Mlkl, Mmp28, Mmp9, Mocos, Mpc1, Mpeg1, Mpzl2, Mt1, Mt2, Mt4, Myl9, Nipal2, Nlrp4c, Nlrp4f, Nlrp9b,
Nqo1, Nrk, Nup210l, Nxt2, Ocln, Pabpc1l, Parp12, Patj, Pcdhga8, Pcp4l1, Pdlim3, Penk, Ggt1, Phldb3, Pkp2, Pkp3, Pla2g10, Plac1, Plac8, Plau, Plaur, Plek2, Plet1, Ppl, Pramel40,
Prss16, Prss8, Psors1c2, Ptgr1, Rab15, Rab25, Rab3b, Rasef, Rbp1, Rfk, Rgcc, Rgn, Rhd, Rhox10, Rhox13, Rhox5, Rhox6, Rhox7b, Rhox9, Ripk3, Rps6kl1, S100a10, S100a11, S100a14, S100a6,
Scnn1a, Sdc4, Serpinb5, Serpinb6a, Serpine1, Sfn, Slc39a4, Slc40a1, Smok4a, Snai3, Sowahb, St14, Stard10, Stk26, Stk33, Stmn4, Stra8, Tacstd2, Tagln, Tbx21, Tcstv1b, Tcstv2b, Tdrd5, Tes, Tex15,
Tex19.2, Tgfa, Tmem40, Tmem54, Tnfrsf12a, Tnk1, Tpd52l1, Trim54, Tspan1, Tubb4a, Upk2, Usp17la, Usp17lb, Usp17ld, Usp17le, Usp43, Vamp8, Vgll1, Wfdc2, Wif1, Wnt10b, Wnt7b, Zbtb7b, Zcchc12, Zfp969

Gene list: Akap95 Scaffolding Rnas Processing GSE81916 1
Study: GSE81916
